Organism: Homo sapiens
Source: Enrichr library RNA-Seq Disease Gene and Drug Signatures from GEO
Set type: genes differentially expressed between conditions of a GEO RNA-seq study
Resource: http://www.ncbi.nlm.nih.gov/geo/

Up-regulated or higher (498):
TM9SF3, ZNF639, PUS1, KLHL21, OTUD1, SHISA2, MTRNR2L8, EIF4G2, TNFRSF10B, ATP11A, URI1, NBPF19, NDRG1, SMG1, TMED5, EPCAM, FAM168B, ZDHHC20, KPNA3, ADGRV1, ZNF721, TNRC6C, RC3H2, GTF3C4, SERBP1,
CCND1, REV3L, PLEKHA3, NUDT19, YAP1, ARID4B, HNRNPUL2, LRP6, RP11-466H18, AHNAK, ZBED4, GNPNAT1, TRAM1, PROX1, SMG1P5, MTMR9, CDS2, NME1, FHIP2A, ANKRD10, MT-ND4, GPCPD1, UBE3C, WASL, KPNB1,
NR3C1, WDR47, MIGA1, PRTG, G3BP1, SREK1IP1, ZRANB2, CALM1, LPCAT1, JAG1, KLF9, LETM1, SRCAP, TFAM, PUS7, KLHL15, EIF3C, HNRNPU, FNBP1L, ACVR2B, ZBTB18, PPP4R3A, FAR1, RORA, RIMBP3C,
SMCHD1, KMT2C, WDR5, ROBO1, HOXB3, TRIM71, CSDE1, FUBP1, EFNB2, AGFG1, USP38, BTF3, WDR36, FMR1, TMEM245, PPARGC1B, FZD3, NUFIP2, ZNF431, SRSF6, TNPO2, SLC4A7, MTRNR2L4, NBPF9, IMPDH1,
SLC7A11, SAT1, TET1, XPO4, NOTCH2NLA, SEMA6A, PDZD8, GPBP1, NUP58, PKM, CTDSPL2, RRP1B, H2AC18, SMG1P2, MTF2, CPD, GLA, MTRNR2L1, SIN3B, CAMSAP2, PGRMC1, MYC, RESF1, ZBTB41, NAA50,
DNM1L, YTHDF1, LRP3, HMGB1, SMG1P3, DLG5, BCL2L11, MT-CO1, PAXBP1, FNDC3A, UTP25, SAMD8, ATF3, CNN3, YBX1, DCAF1, CDKN1A, ANP32E, MED13, ZNF451, PTPRJ, NOP56, NOP2, TEAD1, SMIM15,
GAN, MAT2A, GPRC5A, ZFYVE9, SUCLA2, TNPO1, SNX5, ZMYND19, SLIT2, HACD3, ATP1A1, EMB, SMAD6, CADM1, CELSR1, CYCS, LUZP1, ARL5B, LRIG3, TWF1, RABGAP1, MT-ND1, GAS1, PDE4D, TBC1D2B,
SMAD5, HIPK3, PROSER1, MIER3, ELOA, AP1S2, PRP4K, VDAC1, ISOC1, MT-ND6, FBXW5, TIMM17A, TCF4, MT-ND3, BACH1, NOL8, PAWR, ENTR1, PPM1A, PLS3, SLC25A36, EIF5, ADGRL2, NPIPB5, TASOR2,
SURF4, WEE1, SQLE, FGFR2, IRS2, CNTNAP2, ZFP82, SH3GLB1, DRG1, WWC2, PARD6B, CBLL1, RBM33, TUB, NFRKB, ACSL4, SGCB, FN1, USP46, MT-ND2, BRWD1, PEDS1, AMD1, SASS6, N4BP2,
LRP2, PPP1CB, FUS, CDC42, CCND2, SLC25A5, RBBP7, ABCB10, ZNF551, TAF5, CPNE1, HNRNPR, FEM1C, ZNF711, SKIDA1, PTCH1, SUMO1, ZNF850, CAPRIN2, MLLT10, TONSL, RYK, CNKSR3, MAN2A2, JPT1,
RNF38, ZNF146, DDX55, LGALSL, PPAT, SUB1, RHOB, LENG8, JAK1, LOC102724594, SCD, IGFBP5, PANK3, DIPK2A, WDR3, YKT6, STAU1, MKRN2, PPP1CC, GRSF1, MTX3, BLTP3B, SFPQ, HERC2P2, MDM2,
SGMS2, FGFR1, BACH2, FAT1, TMX1, BCOR, TULP4, EIF1AX, SIRAL2, HSPD1, SCML1, RBM27, ARHGAP5, SPEN, RBM26, SSU72, TXNDC5, ZCCHC14, LDHA, CELF2, ADSS2, NUP153, NSUN5P1, NAA16, BMI1,
ZDHHC18, MT-ND4L, SMG1P7, AGO2, KLF3, SLC19A1, NEFL, GTF2A1, RPS16, KMT2E, GUCY1A1, IGF1R, SINHCAF, OCLN, ZDBF2, NCBP2, ZNF776, ZNF292, PLLP, SRSF11, NHP2, SMAD2, ARRDC3, DHX36, PIP5K1A,
PPP4R2, PHC3, ADAM9, CAPN15, SLC16A1, SYNGR2, DESI2, NAA25, KCTD10, POLG, MTMR4, NUP50, FBXO28, HSP90AA1, ZNF207, QSER1, PPIF, LGR4, AKT1, JPT2, BICD2, FURIN, PAFAH1B2, ANKRD18A, RNF11,
H3-3A, SLC1A3, ACTR2, RMND5A, TSPYL2, RAN, ZNF800, COPS2, TMEM64, AKIRIN1, HSPA1B, PPP2R2D, LUC7L3, RAB18, NBPF14, HMGCS1, DAZAP2, AGO1, ARIH1, ULK1, YRDC, SATB2, UFM1, CHD1, BPNT2,
DNAJC6, AK4, NIFK, TOB2, RGMB, ANKRD33B, HSPH1, REST, AGPS, GNL3, SKIL, NEK7, SLC30A1, BMP6, VAMP3, PMAIP1, SPOPL, CDK16, HOXA13, HPRT1, PIK3R1, GTPBP4, ANOS1, HEATR1, AKAP11,
CHORDC1, ZNF473, CCSAP, STRN3, GRAMD1A, DDI2, CCNL2, PGAM5, IPO7, SMAD3, TRIB1, RAB11FIP2, LATS1, SCML2, TEX15, HIVEP1, MTRNR2L6, RP5-862P8, CARNMT1, RGPD6, SHLD2, PWP2, DNAJA1, CUL4B, URB2,
JCAD, KPNA1, P4HB, ZNF280B, MT-CO2, M6PR, DSC2, SNRPA, TNRC6A, DNAJB6, UBE2W, JUN, CCNT2, USP53, SMN2, DDX3X, CRAMP1, CSGALNACT2, SYNCRIP, TSC22D3, GLS, PTP4A1, CPSF6, TRIT1, MORF4L1,
SPART, DICER1, USP14, TXNIP, GRPEL1, KCTD12, ABHD2, MCM4, FOSL2, PES1, ZNF529, ZNF518A, HOXA9, KATNAL1, ADAMTS1, USP36, SLC38A2, MAP2K4, RUNX1, ARF6, MID1, SMG1P1, GRB2, ZNF512B, TBC1D4,
UBE2G1, DIPK1B, SEH1L, UBE2G2, SKI, POLR1B, IMP4, RP11-231C14, TLE3, HNRNPH3, TMED2, ZBTB10, SRM, NUCLEOLIN, FAM135A, CNIH1, KLF10, CBFB, RAB3IP, RBAK, SMC5, NT5DC3, IGF2BP3

Down-regulated or lower (497):
SF3B1, ZBTB37, DYNC2H1, UBA1, SRP68, TIMELESS, TPM4, TCERG1, RPLP2, PRRC2A, ADD2, SLC5A3, TUBA1C, CENPE, RPS12, RPL41P2, TAGLN2, DDB1, MCM3AP, RPL32, RPS23, H3C2, SPG11, HSPA9, TUBB,
PNMA2, RPL6, CTB-50L17, STAG2, RPS6, RPL9, IQGAP3, PAN2, CYSLTR1, EIF4A2, YWHAZ, ZC3H13, RPL36, ATIC, ALMS1, HIPK2, MTHFD2, THOC2, EZR, TPM3, ECT2, H4C3, HLA-C, LCOR, CHD4,
MCM2, RANBP2, NUP205, KIF2C, EIF4H, PPP6R1, SFT2D2, EIF4EBP2, HNRNPA3, RPL10, GCN1, GNAS, DEK, MAVS, CORO1C, TCP1, ACTG1, RRM1, TUBB4B, RPS18, NEDD4, CHML, BAG6, WNK1, SNRPB,
RPS7, KIF4A, PARP1, FLNA, CDC20, SAE1, NONO, ANKHD1, FAM241A, GAPDH, TPI1, SSRP1, NSD2, EIF4B, DNMT1, MCM10, PTPN14, NUP210, GMPS, ARPC3, DHX30, VCP, RPL11, RPL10A, RPL4,
MAZ, KDM5A, RPS15, MT-CYB, RPL13, ASS1, ZNF664, ATF4, STMN1, EEF1G, CFL1, EIF3A, USP1, RPL27A, TRIP12, PRR14L, RPL41, KHDRBS1, SBF1, GPBP1L1, TMPO, SKIC3, RPS11, LYST, TMED10,
RPL7A, SON, ATAD2, KDM1A, PTBP1, BRCA1, SLC25A3, TOP2B, PTPA, YBX3, IPO5, XPO7, RPLP0, PHGDH, NCAPG, FAF1, CCT2, CEBPG, PRRC2C, RAD23A, KMT2D, HNRNPK, VPS13D, ACLY, HSPA8,
MATR3, FTO, DDX39A, EIF3D, PLCG2, DROSHA, MEGF8, YWHAQ, RPL35A, CCNG1, UBR4, RACGAP1, BAZ1A, AKT3, CSE1L, HSP90AB1, TOP2A, UBC, COPA, TMEM106C, MSH2, RPS4X, RPL37A, CCT8, EEF2,
AP000769, CAD, CENPF, HSP90B1, RBMX, TCOF1, LRBA, KNTC1, MTR, SNRNP200, NHLRC2, RAD50, CBX1, SMC4, PCBP2, SREBF2, H4C14, BTAF1, EIF4A1, DIAPH1, RPL15, VCL, RPS20, ENAH, IRS4,
RPL23A, POLA1, PRDX3, RPS9, CFAP54, ESYT1, UTRN, TCAF1, RPL18, HNRNPC, MCM7, HSPA4L, WDR62, SPAG5, TUBA1B, MTHFD1, SPTBN2, EPRS1, NRDC, KIF22, MDC1, BCL2L13, RPS15A, RPS27A, OAZ1,
CALU, NUP133, IARS2, TRIM28, U2SURP, RPL39, TPR, PTPRS, H2AC20, PAIP1, PCM1, PPIA, MRPS27, RPS3, CDK5RAP2, NEK9, HERC1, USP33, AP3D1, HNRNPUL1, CIT, TMBIM6, KARS1, RPL23, ILF3,
FBL, RPL21, CCNA2, RPS29, PHB2, NUCKS1, RPL13A, FRAS1, SSR3, RPS2, H1-2, TACC3, HDGF, USP9X, FKBP4, CNBP, KIF5B, CDK1, HDLBP, RABEP1, FAM120A, SHMT2, CEP250, HES4, SF3B3,
PTPN13, PRC1, KMT2A, ZFHX3, RPS17, RPL7, CKAP5, NUMA1, EXO1, EXOSC10, ACIN1, DCP2, MTREX, EIF4G3, RPL36A, LRP11, SPAG9, POLE, SRP9, SRRM2, RPL26, RPSA, SYNE2, UQCRH, EXOC4,
BLOC1S6, YARS1, RPS5, DIAPH3, RBBP4, BRD2, NACA, ARHGAP19, GLO1, R3HDM2, MARS1, HSPA4, ZKSCAN1, UBA2, DDX21, NCKAP1, ALDOA, HCFC1, PLD3, DDX39B, BUB1, UBR5, RNF40, ESPL1, BLTP2,
TLN1, RPL31, H3C15, DNM2, GSPT1, INTS3, PRRC2B, HNRNPA2B1, LMNB1, AFDN, IRF2BP2, SND1, PCLO, FLNB, SOD2, RPS24, TPT1, EFCAB14, UBB, RPL5, SLK, IPO9, HELLS, SELENON, NUP107,
AKAP12, KRR1, LARS1, RPS25, CLTC, ASNS, ATP5F1A, CDC7, RPL17, VIM, ASPM, DYNC1H1, RIF1, HERC2, ABL2, H3C14, CAND1, KDM5C, EIF3L, SEC16A, CUL1, PDE4DIP, SMARCC1, YTHDC2, CBX5,
RPL27, HMGN2, PTPN11, ME2, DEPDC1, IARS1, TARS1, MAP4K4, PRPF8, ZBTB21, DDX17, ARHGEF12, NAP1L1, IQGAP2, RUVBL2, RABL6, PDS5A, RPL37, TRIM44, MYH10, H4C2, MCM6, MLEC, GNB1, SET,
PURB, NUP188, NCAPD3, LNPEP, PRKDC, RPS10, MPHOSPH9, NOPCHAP1, CLIC4, TPX2, GART, H4C5, BPTF, RPS8, MRPL42, OCRL, HUWE1, MTRNR2L10, MTOR, RAD21, FANCD2, KIF1A, RACK1, TKT, XPO5,
ASCC3, MDN1, ZC3H11A, GOLGB1, RDX, MTRNR2L11, NUP155, SMC1A, TMEM45A, SF3B2, CDC42BPA, DHFR, FEM1B, MKLN1, ACTN4, GANAB, RLIM, MORC4, MYH9, IQGAP1, RPL19, SF3A1, RNF213, PPP2R5C, RPS28,
TBC1D8B, SRSF4, SMARCA4, EEF1B2, AHCYL1, ATP5F1B, H2AC13, MCMBP, RPS19, EYA3, LONP1, C19orf48P, RPL18A, RPL8, ONECUT2, SF3A3, FANCI, SKP2, TARBP1, CCT4, H1-4, NCAPD2, BCAT1, SRSF1, PRDX1,
LPP, RPL12, EEF1A1P5, EIF3K, TSPYL1, RPS14, MIPOL1, LSM4, ZC3H6, NUSAP1, KIF11, MKI67, DFFA, RPAP2, H3C13, RPL24, MACF1, SPTAN1, RPS3A, MAP1B, TRRAP, RPL3

Gene set: CNBP HEK293T knockdown GSE76627
Study: GSE76627
